# Pioglitazone Gentamicin Ototoxicity Affecting GSE158431 1

Organism: Mus musculus
Source: Enrichr library RNAseq Automatic GEO Signatures Mouse
Set type: genes differentially expressed between conditions of a GEO RNA-seq study

Up-regulated or higher (250):
Gm14387, Asgr1, Nprl2, Gbp2, 2310033P09Rik, Oasl1, Gbp7, Mylip, Art5, L3mbtl1, F2rl3, Rps6kl1, BC023105, Ifit3, Ankrd23, Oas1g, Rho, Irgm1, Tor3a, Speer4a3, Slc25a45, Iqank1, Usp18, Cmpk2, Trim43a,
1700067K01Rik, Tfpt, Izumo1r, Myo7b, Tnfrsf25, Rilp, Top6bl, Tagap, Alkbh7, Ifi44, Cdk3, Tmem259, Fbxo6, Sh2b2, Ifit3b, Celsr3, Irf9, Adcy7, Cutc, Fer1l4, Crocc2, Mss51, Avpr2, Stat2, Qrich2,
Paqr4, Tpst1, Gm35876, Snx30, Zfp276, Trim25, Gbp3, Mx1, Carmil2, Smyd1, Padi6, Cxcl10, Ephx3, Cimip2a, C87436, Tesmin, Dhx58, Oasl2, Atosb, Ifitm3, Xaf1, Zc3h4, Gm6548, Nat8f6, Prkab1,
Rpusd3, Gm43064, Oas2, Gm10392, Gm21032, BC034090, Klhl30, Gm1979, Btn2a2, Flot1, Ifi47, Pramel4, Usp51, Poc1a, Cd101, Ppip5k1, Kansl2-ps, Ifih1, Slit1, Kcns1, Gpr17, Tbxa2r, Cdc6, Cmtr1, Leap2,
Mtx1, Zbp1, Isg15, Zfand2b, Gm21874, Klhl40, Uba7, Lgals8, Trim12a, Gm43615, Crxos, Qprt, Mst1, Bst2, N4bp2l1, 1700003E16Rik, Skor1, Rsad2, Ttc7, Gm13586, Serpine3, Trim17, Parp10, Rtp4, Ccdc92b,
Ahnak2, Pank4, Npas1, Ifit1, Slc38a8, Casp1, 5930422O12Rik, Depdc7, Twf2, Pdxk-ps, Gm7507, Mrps18a, NAT6, RP23-453P1.2, Stat1, Ifi35, Sstr3, Kif19b, Irf7, Spata21, Trim56, Hormad2, BC021767, Lynx1, Slc37a2,
A3galt2, S100a4, Usp25, Rnf213, 4933411K16Rik, Ddx60, C730034F03Rik, Gpank1, Nudt13, Tsen2, Fam98c, Prr35, Slc33a2, Lct, Hcn3, Ccdc12, H2-T22, Trim34a, Gm3336, Parp12, Gal3st1, Hk3, Cmtm3, Isg20, Rps25-ps1,
Zbtb42, AI854703, Samd9l, Trim21, Ncf1, Tgtp1, Gm12098, Syt3, Cnp, Gdf9, Tap1, Otop1, Rasgrp2, Rigi, Alpk3, Myh11, H3c14, Pstpip1, Ppp1r10, Herc6, Pasd1, Yju2, Pygm, Mybpc3, Ky,
Dusp8, Gfra4, Fam53b, Gm13302, Lgals9, Mx2, Nrg2, Ifit2, Rbm38, I830077J02Rik, Gm21969, Cldn15, Parp14, Tbc1d10c, Helz2, Mtfr2, Parp3, Zmynd10, Crppa, Oas1a, Asic1, Dtx3l, Pjvk, Plk-ps1, Arl2bp,
Gm5931, Slc16a12, Hsf4, Abhd15, Irgm2, Drc5, Parp9, Slc2a6, Nudt6, Gtf2h4, Hap1, Epsti1, Gm13597, Daxx, Tax1bp3, Slc6a20b, Ampd1, Stk32c, Zc3h10, Trim30a, Foxd1, Gm7805, Gm21663, Igtp, Spin2c

Down-regulated or lower (250):
3110021N24RIK, Grp, 9430038I01Rik, Abca14, Acbd7, Adgrv1, Agbl1, Agbl2, Agbl4, Agr3, Ak9, Ano2, Ap2m1-ps, Armc2, Asic2, Atp2a3, Atp8b5, Atpaf1, Axdnd1, B3galt5, BC030867, Bche, Bora, Cacnb2, Calm1,
Casq2, Cd80, Cfap52, Chrna1, Chrna10, Chst2, Clec4e, Cngb1, Cnr1, Crim1, Csn3, Ctxnd2, Cyp11a1, Cyp26b1, Daam1, Dlk2, E2f8, Edn2, Egfl6, Epb42, Erich2, Espnl, Etnppl, Etv4, Ext1,
Faim2, Fam124b, Fam13c, Fam169b, Fam217b, Fbln7, Fcgbp, Fgf3, Flg2, Frmpd1, Fstl4, Ftcd, Gabra4, Gabrb3, Gas6, Gm10273, Gm10284, Gm10293, Gm1043, Gm10662, Gm10775, Gm11343, Gm11745, Gm11969, Gm12253,
Gm12322, Gm12366, Gm13238, Gm13340, Gm13341, Gm13882, Gm14301, Gm15304, Gm15916, Gm16181, Gm16464, Gm17136, Gm17509, Gm17956, Gm18294, Gm18829, Gm20481, Gm20648, Gm21778, Gm2316, Gm26920, Gm29164, Gm30191, Gm3200, Gm3411,
Gm4131, Gm42581, Gm42857, Gm44248, Gm5844, Gm5869, Gm5891, Gm6451, Gm6525, Gm6741, Gm7361, Gm7452, Gm7890, Gm8206, Gm904, Gm9392, Gpcpd1, Gpr22, Gpr55, Gpr82, Hebp1, Hes5, Hey2, Hmx2, Hs3st1,
Hs3st3a1, Hs3st3b1, Hsd17b7, Hsf5, Htr3b, Hydin, Idi1-ps1, Ifnk, Igfbpl1, Inhba, Itk, Jag1, Kbtbd12, Kcna10, Kcnc4, Kcng3, Kcnj13, Kcnq3, Kif14, Kmo, Krt26, Lhfpl5, Lhx3, Lmcd1, Lrp8,
Lrrc10b, Lrrc43, Lrtm2, Lsamp, Marchf4, Masp1, Mdfic2, Mmp24, Mob3b, Ms4a20, Myo15a, Myot, Nlrp5-ps, Nr4a3, Ofcc1, Otud3, Pax1, Pcdha12, Pcp4, Pcsk1, Pdzph1, Phyhipl, Pigl, Plin1, Pln,
Plp2rt, Plscr5, Potefam3c, Ppp1r2, Ppp1r2-ps4, Ppp1r3d, Ppp2r2b, Pramel33, Prr11, Prss41, Psg23, Ptprz1, Rasd2, Rasgrf2, Rhbdl2, Rhoq, RP24-235C16.2, Rpl13-ps6, Rpl15-ps4, Rpl30-ps3, Rps12-ps19, Rtkn2, Samd13, Samd15, Sap18,
Scd4, Septin6, Sez6l, Sgcz, Sh2d4a, Sh3rf1, Sh3rf2, Shisal2b, Slamf1, Slc22a3, Slc26a7, Slc2a9, Slc45a3, Spag17, Spdya, Spry1, St3gal1, St6galnac2, Strc, Styxl1, Sycp2, Sync, Tafa3, Tbx15, Tex52,
Tlcd3b, Tll1, Tmem145, Tmem255b, Tmprss11d, Tomt, Tpm3-rs7, Trhr, Tril, Tspan13, Tunar, Ube2ql1, Uox, Uts2b, Vegfd, Vmn2r69, Wnt16, Zfa-ps, Zfp1003, Zfp141, Zfp474, Zfp503, Zfp872, Zfp979, Zfp989

Study: GSE158431
